Screen: Increased/decreased resistance to drug in HT-29, Dimethyl sulfoxide (DMSO)
Species: Homo sapiens
Database: BioGRID ORCS
Description: A CRISPR screen was carried out to identify affected genes in the DSMO treated cells as a control. The top gene hits with an FDR < 0.01 are noted. Negative beta scores indicate depleted genes and positive beta scores indicate enriched genes.
Cells: HT-29 (Colonic Adenocarcinoma Cell Line)
Setup: Drug Exposure, 10 Days, Dimethyl sulfoxide (DMSO)
Phenotype: response to chemicals
Library: Brunello (human) (CRISPRn, knockout, Cas9)
Format: Pool, positive and negative selection
Genes scored: 19114
Analysis: MAGeCK-MLE
Hit criterion: Score.1 (Beta Score) < 0.0 AND Score.2 (FDR) < 0.01 OR Score.1 (Beta Score) > 0.0 AND Score.2 (FDR) < 0.01
Study: Akinci E (2022)

Hits (127):
- SACK1H (scaffolding CK1 anchoring protein H): Beta Score -1.52
- SLFN5 (schlafen family member 5): Beta Score -1.41
- CR1L (complement C3b/C4b receptor 1 like): Beta Score -1.35
- EIF2S3 (eukaryotic translation initiation factor 2 subunit gamma): Beta Score -1.34
- REV1 (REV1 DNA directed polymerase): Beta Score -1.19
- RPL8 (ribosomal protein L8): Beta Score -1.13
- OR11H2 (olfactory receptor family 11 subfamily H member 2): Beta Score -1.11
- NAB1 (NGFI-A binding protein 1): Beta Score -1.06
- BMP7 (bone morphogenetic protein 7): Beta Score -1.02
- PSMB10 (proteasome 20S subunit beta 10): Beta Score -1.02
- VARS1 (valyl-tRNA synthetase 1): Beta Score -1.01
- REPS1 (RALBP1 associated Eps domain containing 1): Beta Score -0.993
- TRAPPC3 (trafficking protein particle complex subunit 3): Beta Score -0.99
- TIMELESS (timeless circadian regulator): Beta Score -0.989
- MYC (MYC proto-oncogene, bHLH transcription factor): Beta Score -0.969
- POLR1C (RNA polymerase I and III subunit C): Beta Score -0.962
- CHMP2A (charged multivesicular body protein 2A): Beta Score -0.946
- ICAM1 (intercellular adhesion molecule 1): Beta Score -0.932
- MTREX (Mtr4 exosome RNA helicase): Beta Score -0.929
- PSMB4 (proteasome 20S subunit beta 4): Beta Score -0.917
- TTC27 (tetratricopeptide repeat domain 27): Beta Score -0.904
- WDR77 (WD repeat domain 77): Beta Score -0.9
- GFER (growth factor, augmenter of liver regeneration): Beta Score -0.892
- KPNB1 (karyopherin subunit beta 1): Beta Score -0.883
- NOP56 (NOP56 ribonucleoprotein): Beta Score -0.878
- UTP15 (UTP15 small subunit processome component): Beta Score -0.875
- POLR3A (RNA polymerase III subunit A): Beta Score -0.854
- NBAS (NBAS subunit of NRZ tethering complex): Beta Score -0.842
- FIP1L1 (factor interacting with PAPOLA and CPSF1): Beta Score -0.821
- CHERP (calcium homeostasis endoplasmic reticulum protein): Beta Score -0.817
- MARS1 (methionyl-tRNA synthetase 1): Beta Score -0.814
- CSNK1A1 (casein kinase 1 alpha 1): Beta Score -0.794
- CLP1 (cleavage factor polyribonucleotide kinase subunit 1): Beta Score -0.792
- OR5AR1 (olfactory receptor family 5 subfamily AR member 1): Beta Score -0.785
- POLR3H (RNA polymerase III subunit H): Beta Score -0.784
- RPL24 (ribosomal protein L24): Beta Score -0.779
- CARS1 (cysteinyl-tRNA synthetase 1): Beta Score -0.778
- SF3B5 (splicing factor 3b subunit 5): Beta Score -0.77
- SPC24 (SPC24 component of NDC80 kinetochore complex): Beta Score -0.766
- ZNF638 (zinc finger protein 638): Beta Score -0.764
- PPP6C (protein phosphatase 6 catalytic subunit): Beta Score -0.761
- TBC1D3D (TBC1 domain family member 3D): Beta Score -0.757
- DCAF1 (DDB1 and CUL4 associated factor 1): Beta Score -0.754
- POLR2D (RNA polymerase II subunit D): Beta Score -0.751
- TAF6 (TATA-box binding protein associated factor 6): Beta Score -0.75
- NCKAP1 (NCK associated protein 1): Beta Score -0.75
- CENPN (centromere protein N): Beta Score -0.742
- SRSF2 (serine and arginine rich splicing factor 2): Beta Score -0.742
- ATP6V0C (ATPase H+ transporting V0 subunit c): Beta Score -0.74
- SNAP23 (synaptosome associated protein 23): Beta Score -0.738
- ZNHIT3 (zinc finger HIT-type containing 3): Beta Score -0.733
- CCT6A (chaperonin containing TCP1 subunit 6A): Beta Score -0.733
- PSMC4 (proteasome 26S subunit, ATPase 4): Beta Score -0.732
- ZNF512B (zinc finger protein 512B): Beta Score -0.726
- POLR2C (RNA polymerase II subunit C): Beta Score -0.726
- MED30 (mediator complex subunit 30): Beta Score -0.725
- DDX54 (DEAD-box helicase 54): Beta Score -0.719
- EIF3I (eukaryotic translation initiation factor 3 subunit I): Beta Score -0.713
- GINS2 (GINS complex subunit 2): Beta Score -0.712
- RPP21 (ribonuclease P subunit p21): Beta Score -0.712
- KARS1 (lysyl-tRNA synthetase 1): Beta Score -0.708
- SMC4 (structural maintenance of chromosomes 4): Beta Score -0.706
- IPO13 (importin 13): Beta Score -0.705
- NUS1 (NUS1 dehydrodolichyl diphosphate synthase subunit): Beta Score -0.704
- EXOSC9 (exosome component 9): Beta Score -0.704
- RNF185 (ring finger protein 185): Beta Score -0.703
- SNRPD1 (small nuclear ribonucleoprotein D1 polypeptide): Beta Score -0.701
- PSMD3 (proteasome 26S subunit, non-ATPase 3): Beta Score -0.697
- EIF6 (eukaryotic translation initiation factor 6): Beta Score -0.696
- DYNLRB1 (dynein light chain roadblock-type 1): Beta Score -0.695
- RUVBL1 (RuvB like AAA ATPase 1): Beta Score -0.693
- AGBL5 (AGBL carboxypeptidase 5): Beta Score -0.692
- RPL37A (ribosomal protein L37a): Beta Score -0.69
- CENATAC (centrosomal AT-AC splicing factor): Beta Score -0.689
- BOP1 (BOP1 ribosomal biogenesis factor): Beta Score -0.689
- RAB6A (RAB6A, member RAS oncogene family): Beta Score -0.688
- PRPF19 (pre-mRNA processing factor 19): Beta Score -0.687
- ASL (argininosuccinate lyase): Beta Score -0.685
- RPL6 (ribosomal protein L6): Beta Score -0.685
- RPS20 (ribosomal protein S20): Beta Score -0.683
- VPS13D (vacuolar protein sorting 13 homolog D): Beta Score -0.682
- ECD (ecdysoneless cell cycle regulator): Beta Score -0.682
- HNRNPU (heterogeneous nuclear ribonucleoprotein U): Beta Score -0.677
- INTS1 (integrator complex subunit 1): Beta Score -0.677
- EXOSC6 (exosome component 6): Beta Score -0.675
- ELOB (elongin B): Beta Score -0.674
- IMP3 (IMP U3 small nucleolar ribonucleoprotein 3): Beta Score -0.673
- COP1 (COP1 E3 ubiquitin ligase): Beta Score -0.673
- NOP2 (NOP2 nucleolar protein): Beta Score -0.672
- ZNF407 (zinc finger protein 407): Beta Score -0.67
- EIF4A3 (eukaryotic translation initiation factor 4A3): Beta Score -0.669
- CD276 (CD276 molecule): Beta Score -0.668
- RPLP0 (ribosomal protein lateral stalk subunit P0): Beta Score -0.667
- RPL19 (ribosomal protein L19): Beta Score -0.666
- AOX1 (aldehyde oxidase 1): Beta Score -0.662
- POLD2 (DNA polymerase delta 2, accessory subunit): Beta Score -0.661
- PCNA (proliferating cell nuclear antigen): Beta Score -0.658
- SAT1 (spermidine/spermine N1-acetyltransferase 1): Beta Score -0.658
- CIAO3 (cytosolic iron-sulfur assembly component 3): Beta Score -0.657
- OSTC (oligosaccharyltransferase complex non-catalytic subunit): Beta Score -0.656
- SBDS (SBDS ribosome maturation factor): Beta Score -0.654
- RPS13 (ribosomal protein S13): Beta Score -0.654
- RPL11 (ribosomal protein L11): Beta Score -0.654
- SFPQ (splicing factor proline and glutamine rich): Beta Score -0.653
- PLK1 (polo like kinase 1): Beta Score -0.652
- UTP6 (UTP6 small subunit processome component): Beta Score -0.651
- OXA1L (OXA1L mitochondrial inner membrane insertase): Beta Score -0.651
- RPL27 (ribosomal protein L27): Beta Score -0.65
- THOC3 (THO complex subunit 3): Beta Score -0.649
- SNRNP200 (small nuclear ribonucleoprotein U5 subunit 200): Beta Score -0.648
- PJVK (pejvakin): Beta Score -0.647
- QARS1 (glutaminyl-tRNA synthetase 1): Beta Score -0.647
- NOL10 (nucleolar protein 10): Beta Score -0.647
- TIMM29 (translocase of inner mitochondrial membrane 29): Beta Score -0.646
- CAD (carbamoyl-phosphate synthetase 2, aspartate transcarbamylase, and dihydroorotase): Beta Score -0.643
- CCT7 (chaperonin containing TCP1 subunit 7): Beta Score -0.641
- TRAPPC5 (trafficking protein particle complex subunit 5): Beta Score -0.641
- ACAD10 (acyl-CoA dehydrogenase family member 10): Beta Score -0.641
- CHMP6 (charged multivesicular body protein 6): Beta Score -0.64
- TEDC1 (tubulin epsilon and delta complex 1): Beta Score -0.638
- SMC2 (structural maintenance of chromosomes 2): Beta Score -0.638
- NUP205 (nucleoporin 205): Beta Score -0.636
- CENPM (centromere protein M): Beta Score -0.631
- RHOT2 (ras homolog family member T2): Beta Score -0.631
- PSMC5 (proteasome 26S subunit, ATPase 5): Beta Score -0.628
- SMU1 (SMU1 DNA replication regulator and spliceosomal factor): Beta Score -0.627
- IRF1 (interferon regulatory factor 1): Beta Score 1.01
